# GSE202470_2_v_3_stat6_mouse

Organism: Mus musculus (genes given as human orthologs)
Source: Harmonizome dataset RummaGEO Gene Perturbation Signatures
Set type: gene perturbation
Association: gene-gene perturbation associations by differential expression of genes across RNA-seq samples from NCBI GEO
Measurement: gene expression by RNA-seq

ctr jejunum primarily isolated intestinal epithelial cells loxp vs t13 jejunum primarily isolated intestinal epithelial cells stat6vt iec specific overexpression (RummaGEO, )

Increased expression (40):
- NCOA6 (nuclear receptor coactivator 6)
- BAG1 (BAG cochaperone 1)
- PCSK6 (proprotein convertase subtilisin/kexin type 6)
- TCAF2 (TRPM8 channel associated factor 2)
- USF3 (upstream transcription factor family member 3)
- STAT6 (signal transducer and activator of transcription 6)
- OPA1 (OPA1 mitochondrial dynamin like GTPase)
- SLC1A3 (solute carrier family 1 member 3)
- CCR4 (C-C motif chemokine receptor 4)
- SPTSSA (serine palmitoyltransferase small subunit A)
- TDG (thymine DNA glycosylase)
- HAPLN4 (hyaluronan and proteoglycan link protein 4)
- SYDE2 (synapse defective Rho GTPase homolog 2)
- TKT (transketolase)
- IGF1 (insulin like growth factor 1)
- ITPRIPL1 (ITPRIP like 1)
- VCL (vinculin)
- AGTPBP1 (ATP/GTP binding carboxypeptidase 1)
- BIRC6 (baculoviral IAP repeat containing 6)
- ADD1 (adducin 1)
- EDN1 (endothelin 1)
- FZD7 (frizzled class receptor 7)
- APCDD1 (APC down-regulated 1)
- DBI (diazepam binding inhibitor, acyl-CoA binding protein)
- STIM1 (stromal interaction molecule 1)
- CISH (cytokine inducible SH2 containing protein)
- PPL (periplakin)
- UBR5 (ubiquitin protein ligase E3 component n-recognin 5)
- MACF1 (microtubule actin crosslinking factor 1)
- NUP188 (nucleoporin 188)
- MTMR6 (myotubularin related protein 6)
- NADK2 (NAD kinase 2, mitochondrial)
- C2CD3 (C2 domain containing 3 centriole elongation regulator)
- LAMA5 (laminin subunit alpha 5)
- MBNL3 (muscleblind like splicing regulator 3)
- PHLDA1 (pleckstrin homology like domain family A member 1)
- TRAK2 (trafficking kinesin protein 2)
- TOM1L1 (target of myb1 like 1 membrane trafficking protein)
- COX8A (cytochrome c oxidase subunit 8A)
- DUOXA1 (dual oxidase maturation factor 1)

Decreased expression (31):
TRAFD1, LYPD8, APPL2, FEZF1, TAP1, CYBA, GLIS1, BRSK1, MARCHF1, LEPROT, OR52D1, PLA2G2E, GPX8, TRIM21, PSMB9, NFKBIZ, FBXO16, DOCK6, NOBOX, XAF1, RDH16, SHISA5, RNF31, NXPH1, PSME1,
PSMB8, BATF3, EIF2AK2, PSMA1, COL8A1, CRYBA4

Study: GSE202470
Link: https://rummageo.com/term-search?q=GSE202470
